Gene list: mannitol-D
Species: Homo sapiens
Database: Enrichr library LINCS L1000 Chem Pert Consensus Sigs
Set type: genes differentially expressed after treatment with a drug or compound
Resource: https://maayanlab.cloud/sigcom-lincs/#/Download

Up-regulated or higher (247):
A2M, ABCA1, ACTA2, ADGRL2, ADH1C, AIF1, AK4, ALCAM, ALDH1A3, ANG, ANP32B, ANPEP, AOC1, ARHGAP26, ARHGDIB, ASCL1, ATF3, ATP10B, ATP2C2, AZIN1, BAG3, BBOX1, BCL2L14, BCL3, BEX1,
BHLHE41, C7, CCL19, CCL21, CDC14B, CDC42EP4, CDH2, CEACAM5, CEACAM6, CES1, CFI, CHD7, CHEK2, CHI3L1, CHI3L2, CHL1, CHST7, CLDN8, CNIH3, COL6A3, CPQ, CPVL, CRABP1, CREB3L1, CTSH,
CTSO, CTTN, CXCL12, CXCL2, CXCL3, CXCL8, CYP1A2, CYP4B1, DDX21, DEFA4, DHCR24, DIRAS3, DNASE1L3, DOK5, EAPP, EFNB2, EPHX2, ESRP1, F8, FABP7, FADS1, FAM107A, FAM171A1, FAR2, FBP1,
FCER1G, FCGBP, FGF1, FGG, FMO2, FYB1, GABRP, GAP43, GATM, GLUL, GNA14, GNAQ, GNAS, GPM6B, GPR183, GSPT2, HAS2, HBB, HCLS1, HERC5, HEY2, HLA-DQA1, HNMT, HNRNPL, HPRT1,
HSD11B2, IDH2, IGFBP2, IGFBP4, IGFBP5, IKZF1, IL2RG, IL7R, IQGAP2, ITGA4, ITPRID2, JARID2, KCNJ2, KDSR, KHDRBS3, KLF9, LAMP3, LAMP5, LAPTM5, LMNB1, LMO2, LPL, LPXN, LTF, LY86,
LYN, LYZ, MAB21L2, MAOB, MARCKS, MARCKSL1, MATN2, MGP, MPC1, MRPS16, MS4A4A, MT1F, MT1H, MT1HL1, MT1X, MTMR11, MYH11, MYLK, NDRG2, NEBL, NES, NFATC3, NR2F1, NR2F2, OXA1L,
OXTR, PADI2, PBLD, PBX1, PCOLCE, PDIA3, PEX11A, PHACTR1, PHLDA1, PIK3R1, PJA2, PKIA, PLA2G7, PLAC8, PLAT, PLEK, PLEKHB1, PLGRKT, PLP1, PLPBP, PLPP3, PMP2, PNMA2, PODXL, POSTN,
PRKCQ, PROM1, PRR16, PSTPIP2, PTEN, PTX3, PUF60, RAPGEF5, RARRES1, RASSF4, RBMS1, RBP1, RCAN1, RELB, RET, RGS1, RGS10, RGS4, RNASE6, RRAGD, S100A7, S100A8, S100A9, S100B, S100P,
SAMSN1, SATB2, SCD, SCD5, SELENBP1, SELL, SH3BGR, SLA, SLC27A2, SLC2A10, SLC39A4, SLC4A4, SLC5A6, SLCO2B1, SMAD2, SOX9, SPINK5, SPRY2, SRC, SRGN, SRPX, SSBP2, STOM, TBC1D4, TBX2,
TCN1, TCTN2, TENT5A, TFCP2L1, TFF1, TFF3, TFPI, THBD, THBS1, TMEM176A, TMEM176B, TMEM38B, TMSB15A, TNC, TNFAIP3, TOMM20, TRIB2, TSPAN1, TYRP1, UGCG, ZBTB10, ZG16

Down-regulated or lower (249):
ACSL1, AIM2, AKR1C1, AKR1C2, AKR1C3, ALDH4A1, ALOX5, AMIGO2, ANKRD10, ANXA4, APOL1, ARG2, ARHGEF4, ARNT2, ASNS, ATP6V1D, AZGP1, BCL2L1, BPGM, BSG, C1QTNF3, C2CD2, CAPN2, CASP10, CASP8,
CAV1, CAV2, CCDC86, CCDC92, CCK, CCNB1, CCNE1, CD40, CD46, CD79B, CD9, CDC25B, CDC34, CHAC1, CHGB, CHST12, CILP, CKAP4, CLDN1, CLEC2D, CNIH4, CNPY2, CNTN1, COL10A1, COL11A1,
COL4A6, COMP, CRCT1, CREB1, CST1, CTSK, CXCL11, CYP3A5, DAPK1, DEGS1, DGKZ, DLX5, DNM1L, DNTT, DSE, E2F2, EEF1A2, EIF3B, ELF4, EXT1, FADS3, FAM3C, FASTKD1, FBLN1, FBLN2,
FBN1, FGF18, FGFR3, FKBP14, FOXO1, FRY, FUT9, G6PD, GALNT14, GASK1B, GDE1, GDF15, GJA1, GLS, GNAI1, GNPTAB, GPER1, GPR87, GSTP1, HIC2, HLA-B, HLA-C, HLA-F, HOMER3, HOXB6,
HOXD1, HSPG2, ID1, ID3, IGF2BP3, IL18, INA, IRS1, ITGA6, ITGB1, ITPR3, ITSN2, JAG1, JCHAIN, KCNK3, KLK10, KLK11, KRT14, KRT17, KRT18, KRT7, LAMA5, LGR4, LPAR6, LRRC15,
LUC7L3, MAN1A2, MAP7, MAPK8IP3, MEST, MET, MFAP5, MIOS, MME, MMP2, MMP7, MN1, MTCL1, MYH10, MYO1D, MYOF, NARF, NBEAL2, NBL1, NFE2, NIT1, NMNAT2, NNMT, NOTCH1, NOTCH2NLA,
NPTX2, NPY, NUAK1, NXN, OAZ1, ORC1, OSBPL10, OSBPL3, PAEP, PAFAH1B1, PALM, PCSK1, PDE10A, PDGFRL, PEG10, PERP, PFKM, PHTF2, PIEZO1, PIK3C2A, PKD2, PLCXD1, PLEKHM1, PLXNB2, PON2,
PPL, PRKCZ, PRR5, PSMB8, PSMB9, PXDC1, PYCARD, QPCT, RACGAP1, RDH11, REXO2, RHOD, RNF6, RPL10, RRAS2, RXRA, SDC1, SEMA3C, SFN, SFRP4, SH3TC1, SHB, SHROOM2, SIK1, SIRT3,
SLC25A14, SLC2A1, SLC2A5, SLC30A1, SLC33A1, SLC38A1, SLC38A2, SLC7A5, SMAD1, SNAP25, SOCS2, SOX17, SPON1, SPON2, SPP1, SST, STK32B, STK38, SUN1, TAP1, TAX1BP3, TBL1X, TENT4A, TFAP2A, TFPI2,
TGFB1, TGM3, THBS2, TMPRSS3, TNFRSF25, TNK2, TNS3, TPD52, TRIB3, TUFT1, TWF1, UGDH, UPK1B, UPP1, VNN1, VPS72, WASF1, WASHC4, ZBED2, ZBED5, ZEB1, ZNF146, ZNF586, ZNF652
